Compound: (+)-chelidonine
Species: Homo sapiens
Database: DSigDB
Evidence: expression signature from Connectivity Map microarrays

Down in HL60 cells (50):
TUBB4B NAT10 DNPH1 TUBA1A S100A8 S100A9 CCL3L1 KBTBD11 MYB IFT57 CCL3L3 FCGR2B NOC3L HGF FCGR1A MYC CX3CR1 UBE2J1 PCK2 FCGR1CP PTGER4 TMEM158 GATA2 ENO2 ENPP2
TRIB3 UCP2 CXCL8 TBC1D30 LTB SLC7A11 SRSF7 CCL3 RRP15 CCL2 EBNA1BP2 CDC42EP3 PUS1 EMP1 FCGR1BP TNF WT1 PLEK TUBB TRIM14 WDR12 TMEM45A CTH CD300A CCL4

Up in HL60 cells (91):
ABHD2 ACSL1 ADD3 ADORA3 AFF1 AHR AKAP13 AREG ARL4C ASAH1 ATP1B3 AXL BIN1 CBLB CEBPD CEP68 CPD CPM CRYBG1 CSNK1D CTNNBL1 CTSB CXCR4 DOCK4 DUSP1
DUSP4 EIF5 ELL2 ETS2 FKBP5 FLRT2 FNDC3A FOXN3 FPR1 FTH1 FTH1P5 GABARAPL1 GABARAPL3 GK GNA13 GNLY GPR183 GYPC H2BC5 HOMER1 IFNGR1 IL13RA1 IL1R2 IRAK3 ISG20
JOSD1 KLF9 KYNU LOC100506718 LPL MPHOSPH6 MT2A NFKBIA NR4A2 NR4A3 OPN3 PDE4A PDE4B PLSCR1 PTP4A1 PTPN1 PTPN22 RAP2C RHOB RHOH SAMSN1 SAP30 SAT1 SDC2 SGK1
SH3BP5 SLAMF1 SLC16A10 SLC26A2 SPRY2 SPTSSA SSBP2 THBS1 THEMIS2 TMT1A TOB1 TPM4 TSC22D3 WIPI1 ZFP36L2 ZNF281

Down in MCF7 cells (7):
CCNE2 H3C10 NCALD TAF9B TRMT2B TUBB ZNF652

Up in MCF7 cells (2):
GDF15 MGLL

Down in PC3 cells (5):
H2BC21 NCALD TUBA4A TUBB TUBB3

Up in PC3 cells (9):
HSPA4L, CCN1, HSPA1B, TGFB2, APP, HSPA6, HSPA1A, SNAP23, CXCL8
